Organism: Homo sapiens
Source: Harmonizome dataset NIBR DRUG-seq U2OS MoA Box Gene Expression Profiles
Set type: drug perturbation
Association: gene-drug perturbation associations by differential expression of gene following drug perturbation
Measurement: gene expression by RNA-seq

Decreased expression (3):
FYTTD1, GADD45A, VAMP1

Gene set: BC-87-ZP43_10uM
Dose=10uM, alpha-Cyano-4-hydroxycinnamic acid, Monocarboxylate Transporter 1 (MCT1) Inhibitors targeting SLC16A1 (Novartis, 5328791)
Link: https://pubchem.ncbi.nlm.nih.gov/compound/5328791
